# AD-66-NO48_10uM

Organism: Homo sapiens
Source: Harmonizome dataset NIBR DRUG-seq U2OS MoA Box Gene Expression Profiles
Set type: drug perturbation
Association: gene-drug perturbation associations by differential expression of gene following drug perturbation
Measurement: gene expression by RNA-seq

Dose=10uM, Glyburide, K(ATP) Channel Blockers targeting KCNJ8, KCNJ11, ABCC8, ABCC9 (Novartis, 3488)

Increased expression (206):
RPLP1, RPS15, RPL18, RPS21, ZNHIT1, RPL36, COX8A, C19orf33, RPS19, RPS10, RPLP2, RPS29, UBA52, NAA38, COX6B1, UQCRQ, RPS27, ROMO1, RPL18A, VPS28, RPS5, RPL37, RPL37A, RPS3, LAMTOR4,
UQCR11, RPS17, ATP6V0B, TMSB10, ELOB, FAU, PHPT1, RPL28, FES, RPS16, TMEM258, COX5B, RPL35, NDUFA11, SERF2, UBB, CENPX, S100A9, RPL38, LSM7, UQCR10, C12orf57, SSR4, RPS9, ATP5MF,
GUK1, RPS18, RPL35A, RPS11, UBC, NDUFA3, RPL13A, MYL12B, DDTL, ATP5MC1, RPS28, OST4, SELENOM, MZT2B, SF3B5, RPL27, RPL27A, TMEM256, ATOX1, RPL34, HSPB1, CRYAB, SCAND1, COMMD4, APOBEC3B,
RPS27A, MRPL14, COX7A2, NDUFA13, SNRPD2, NDUFB7, MRPL41, NDUFA9, C19orf81, SNRPB, BLOC1S1, RPS26, TIMP1, KRT17, GSTP1, MRPL52, CHURC1-FNTB, ENAM, TMEM160, UBL5, TNNI3, NDUFB11, RPL31, PFDN5, RPS12,
PSMC3, ZNRD2, A1BG, CISD3, ATP5F1E, CCNI, MT1E, RPL15, PSMB6, RPL41, RSL24D1, MZT2A, RNF181, RPL19, MRPL40, GSDMD, NDUFV1, ANO9, NEDD8, SIVA1, BLVRB, LAGE3, TMEM9, TBCB, MVP,
BOLA2B, UXT, CST3, MYL2, IFI27L2, IFITM3, COX14, CENPM, NDUFB2, PRDX5, HSD17B10, NNMT, PSMB1, NDUFA2, TMBIM6, MICOS13, PAGE2B, RPL29, POP7, MRPL13, S100A6, GAPDH, RBP1, COX6A1, RPL8,
CCDC167, RPS15A, GGT1, DTYMK, DPM3, NHP2, DMAC1, ANAPC11, CLIC1, UQCC2, ALKBH7, MDH2, RPS23, PTRHD1, NDUFC2, TRIP6, LY6E, MRPS11, METRN, TMEM219, PTTG1, CD63, RNASEH2C, HSPA8, NDUFB4,
POLR2L, TIMM10, SMDT1, TSTD1, SSNA1, PSMB7, COX6C, PSMG3, RPS13, MRPS21, EDF1, HDAC5, RHOC, TXNDC17, LSM2, TIMM17B, SELENOW, MEA1, COXFA4, PSMB5, ISG15, LAMTOR2, NME1-NME2, STMN1, RBM8A,
NME1, NTMT1, NDUFB9, EXOSC4, RPL30, SNU13

Decreased expression (63):
- LRRC37B (leucine rich repeat containing 37B)
- NFKBIA (NFKB inhibitor alpha)
- TOR1B (torsin family 1 member B)
- SF3B6 (splicing factor 3b subunit 6)
- RBPJ (recombination signal binding protein for immunoglobulin kappa J region)
- EI24 (EI24 autophagy associated transmembrane protein)
- MYL6 (myosin light chain 6)
- PPDPF (pancreatic progenitor cell differentiation and proliferation factor)
- TARDBP (TAR DNA binding protein)
- PMEPA1 (prostate transmembrane protein, androgen induced 1)
- SPG21 (SPG21 abhydrolase domain containing, maspardin)
- MCM3 (minichromosome maintenance complex component 3)
- BOD1 (biorientation of chromosomes in cell division 1)
- YBX3 (Y-box binding protein 3)
- COL1A1 (collagen type I alpha 1 chain)
- RXYLT1 (ribitol xylosyltransferase 1)
- TMEM41A (transmembrane protein 41A)
- RCN1 (reticulocalbin 1)
- UBAC1 (UBA domain containing 1)
- COTL1 (coactosin like F-actin binding protein 1)
- RNPS1 (RNA binding protein with serine rich domain 1)
- ERAL1 (Era like 12S mitochondrial rRNA chaperone 1)
- AFG3L2 (AFG3 like matrix AAA peptidase subunit 2)
- MEPCE (methylphosphate capping enzyme)
- PRR11 (proline rich 11)
- EWSR1 (EWS RNA binding protein 1)
- ZNF740 (zinc finger protein 740)
- KPNB1 (karyopherin subunit beta 1)
- ACO1 (aconitase 1)
- ESYT1 (extended synaptotagmin 1)
- ATXN2 (ataxin 2)
- HNRNPA1 (heterogeneous nuclear ribonucleoprotein A1)
- ATP6V0C (ATPase H+ transporting V0 subunit c)
- WTAP (WT1 associated protein)
- ERGIC2 (ERGIC and golgi 2)
- NONO (non-POU domain containing octamer binding)
- FHL2 (four and a half LIM domains 2)
- RTL8C (retrotransposon Gag like 8C)
- FJX1 (four-jointed box kinase 1)
- SMARCC2 (SWI/SNF related BAF chromatin remodeling complex subunit C2)
- SMAD7 (SMAD family member 7)
- PKM (pyruvate kinase M1/2)
- DDB2 (damage specific DNA binding protein 2)
- ABCF2 (ATP binding cassette subfamily F member 2)
- IGF1R (insulin like growth factor 1 receptor)
- C1orf216 (chromosome 1 open reading frame 216)
- CMTM3 (CKLF like MARVEL transmembrane domain containing 3)
- ILF3 (interleukin enhancer binding factor 3)
- DNAJC5 (DnaJ heat shock protein family (Hsp40) member C5)
- FTO (FTO alpha-ketoglutarate dependent dioxygenase)
- HPCAL1 (hippocalcin like 1)
- SLC7A5 (solute carrier family 7 member 5)
- ACTN1 (actinin alpha 1)
- PGM1 (phosphoglucomutase 1)
- JDP2 (Jun dimerization protein 2)
- WHAMM (WASP homolog associated with actin, golgi membranes and microtubules)
- HENMT1 (HEN methyltransferase 1)
- EML3 (EMAP like 3)
- TPGS1 (tubulin polyglutamylase complex subunit 1)
- RMDN3 (regulator of microtubule dynamics 3)
- MAFG (MAF bZIP transcription factor G)
- TUBB6 (tubulin beta 6 class V)
- TRIM44 (TRIM family member 44)

Link: https://pubchem.ncbi.nlm.nih.gov/compound/3488
